Gene list: BRD-K25433859_-666_HT29_6.0_h_10.0_um
Species: Homo sapiens
Database: Harmonizome dataset LINCS L1000 CMAP Signatures of Differentially Expressed Genes for Small Molecules
Set type: small molecule perturbation
Association: gene-small molecule associations by differential expression of gene following small molecule perturbation
Measurement: gene expression by L1000 assay

Increased expression (29):
- ADH1B (alcohol dehydrogenase 1B (class I), beta polypeptide)
- CPA3 (carboxypeptidase A3)
- CYP51A1 (cytochrome P450 family 51 subfamily A member 1)
- DHCR24 (24-dehydrocholesterol reductase)
- DHCR7 (7-dehydrocholesterol reductase)
- EBP (EBP cholestenol delta-isomerase)
- F2RL1 (F2R like trypsin receptor 1)
- FADS1 (fatty acid desaturase 1)
- FADS2 (fatty acid desaturase 2)
- FASN (fatty acid synthase)
- FDFT1 (farnesyl-diphosphate farnesyltransferase 1)
- FDPS (farnesyl diphosphate synthase)
- HMGCR (3-hydroxy-3-methylglutaryl-CoA reductase)
- HMGCS1 (3-hydroxy-3-methylglutaryl-CoA synthase 1)
- HSD17B7 (hydroxysteroid 17-beta dehydrogenase 7)
- IDI1 (isopentenyl-diphosphate delta isomerase 1)
- INSIG1 (insulin induced gene 1)
- LDLR (low density lipoprotein receptor)
- LPIN1 (lipin 1)
- LSS (lanosterol synthase)
- MBNL2 (muscleblind like splicing regulator 2)
- MSMO1 (methylsterol monooxygenase 1)
- NSDHL (NAD(P) dependent 3-beta-hydroxysteroid dehydrogenase NSDHL)
- RBPMS (RNA binding protein, mRNA processing factor)
- SC5D (sterol-C5-desaturase)
- SCD (stearoyl-CoA desaturase)
- SFTPC (surfactant protein C)
- SQLE (squalene epoxidase)
- SYBU (syntabulin)

Decreased expression (5):
- CA12 (carbonic anhydrase 12)
- KRT19 (keratin 19)
- RGS2 (regulator of G protein signaling 2)
- SRSF7 (serine and arginine rich splicing factor 7)
- ZDHHC6 (zDHHC palmitoyltransferase 6)
